# CPC006 SKLU1 6H-manumycin a-10.0

Organism: Homo sapiens
Source: Enrichr library LINCS L1000 Chem Pert
Set type: genes differentially expressed after treatment with a drug or compound
Resource: https://clue.io/

Up-regulated or higher (93):
C11orf71, ITPR3, NUBP2, DOCK9, NTRK2, MRPS2, NFATC3, LOC145678, DICER1, REEP5, NPR2, KLHL26, KAZN, MELK, LDHC, DSG2, BTN2A2, SLC27A3, FPGS, HOXB8, CASP6, KIF5C, NRIP3, PLCB3, CCND2,
C5, HSP90B1, NSMAF, REEP4, ADAMTS7, AURKA, NABP1, AKAP8L, JUN, NR0B2, DNAJB4, NREP, AGRN, ADCK2, CAPN10, APOE, GYG2, HUNK, CACNA1I, CAPG, IVD, PPWD1, CALU, CD44, ISOC1,
PRCP, P2RY2, CXXC1, CCL17, F11R, MNAT1, DDB2, ENDOU, MARS1, PDK3, NPEPL1, KCNK5, FAM234B, PRELP, TF, ICMT, TNK2, ITGB3, NRSN2, IL16, LCN2, NRG1, FGFR3, TBC1D1, CDYL,
PKLR, HUS1, MAGI1, LDLRAP1, ACTG1, TMEM97, PUM3, AP2S1, BRCA2, KERA, ANK1, ATP5MJ, PITPNM1, IGFBP1, HNRNPA3, NOX4, LILRB1, NRTN

Down-regulated or lower (78):
ACAA1, AHR, ANXA9, AP3B1, APC2, ARAP2, ARHGAP26, ARHGAP35, ASMT, ASS1, BABAM2, BMP7, BTN2A1, C1orf54, CAMK1G, CCKAR, CD46, CD55, CDH9, CEACAM1, CELF2, CEP97, CHD3, CIB2, CLCN6,
CLPP, COPB2, CPNE3, CRBN, CRYZ, CTAG2, DAXX, DIAPH1, DPM3, DSP, DUT, EIF3B, ELK4, EPB41L1, ERC2-IT1, EXO5, EZH1, FEM1B, FEN1, FERMT2, FGL2, FOXG1, FZD7, GATA3, GATD3,
GHITM, GOLGA7, GP2, H1-10, HEG1, HNRNPH2, HRH4, IKBKE, IPO13, JMJD6, MAPKBP1, MTERF3, MVB12B, MYDGF, NSUN6, OXA1L, OXCT1, PLEKHM1, RSRP1, SEC22B, TBPL1, UTP25, WIPI1, ZNF862, ZSCAN12,
ZSCAN16, ZYX, ZZEF1
